Organism: Homo sapiens
Source: Enrichr library LINCS L1000 Chem Pert
Set type: genes differentially expressed after treatment with a drug or compound
Resource: https://clue.io/

Up-regulated or higher (141):
RBMS1, IFNW1, CACNG5, BAP1, CHD8, NABP1, SYK, ARID5B, CD3G, BAHCC1, CCND2, CYP2A7, ARHGAP33, CASP6, EGFR, SORBS3, CTDSP2, CCDC6, ADCYAP1, AMDHD2, H2BC4, FAM174C, ANKRD6, TNFRSF25, GYPA,
RNF167, CACNG4, CENPF, F8, TRIM13, ELAVL1, CISD1, GZMA, APOO, CDADC1, EI24, ARHGAP25, ANKRA2, EIF4EBP2, AQP1, ANKRD17, CSTF2T, F11R, CYP46A1, ATP2B1, GPR22, MPC2, ACTB, NOX4, SEC13,
GABRA3, DIPK1A, ANGPTL2, KIF20A, HOMER2, CD59, HEMK1, CCL18, P4HA2, CD4, CA14, CPS1, LMO4, HDAC6, RAB3GAP2, ASIC2, ITGB5, ECH1, FGF5, ANXA4, OSGIN1, CPS1-IT1, PPP2R5B, CPN2, DYRK2,
CENPS, EDEM3, CCL25, KCNK1, CRHR1, CTBP2, REX1BD, RAD50, GOLGA2, NOS3, CALU, CHD1L, PANK3, TLCD3A, SPAG1, BAG4, DDIT4, DPM2, SPACA9, UTP14A, ABCA5, ARHGAP28, UBQLN2, EZH2, GUCA1B,
CCDC59, HSPB1, HCFC2, OXSR1, KAZN, CTRL, GCFC2, GINS2, EGF, PPIL2, TAF1A, FRY, COQ8A, BDH2, PRKAG2, ABCA6, PPP1CC, CFH, ARID1A, REG1CP, KIF5C, ANKRD10, PRCP, CLDN7, ATPAF2,
SLC37A4, LGI1, CD44, NR1H2, DYRK1B, CARMIL1, PWP1, BRS3, C11orf71, PKP3, CKB, DYNLT1, ALDOC, ODR4, HNF4G, GALNS

Down-regulated or lower (182):
GRID2, HMGN5, RREB1, CALM3, GML, BBIP1, MRPL12, RBM15B, ATP8B2, TLE1, EML3, IL17RC, ARAP2, EPAS1, DMC1, ATP6V1D, CRISP3, ELK4, BCL6, NR4A3, CLTC, APEH, STAT5B, CCT5, CDC25A,
ANKRD12, ACAA1, CYP2W1, UTP25, IL27RA, GFPT1, ZNF783, OSER1, CDC16, ABCE1, CENPC, CRY2, DYNC2LI1, FBXO11, IL1B, REEP4, LBR, DMAC2, EXOSC1, GABPB1, CAPN3, CRK, KIT, TCP11L1, DMD,
CASP7, HSPH1, IGFBP3, CD81, CD86, ABHD5, RPL39L, APRT, CENPN, SNCA, GLOD4, TJP1, PAK6, CHST5, GNB1, CPOX, HFE, CWH43, CCZ1, EPHB2, FLJ11292, ALDOA, CRB1, CLEC4E, FLAD1,
DRAP1, ACAA2, BNC2, CD8A, LAGE3, TGFBR2, PMM2, KANSL1L, TIMCC, MACF1, IGSF3, FAM135A, HESX1, JMJD7, ADRA1A, RFX5, ZNHIT6, ERGIC3, DICER1, CDC14A, CLN3, NPEPL1, IL16, NRIP3, SRC,
HHLA1, KCND3, CLEC1B, GTF2H2B, DSP, BID, SHLD2, TMEM258, CPD, USP14, FLJ42627, CNPPD1, MELK, ADH5, AKAP13, KDSR, GABRP, AGGF1, ANK1, CD7, C2orf68, ALDH9A1, ABHD2, ZNHIT2, PTK2,
ASNS, BACE2, SIKE1, DST, TRIM2, CASKIN2, COX7B, CRYBB1, EP300, CBLL1, PYY, ATP2A3, B3GALT1, CD247, CRTC3, ELP5, BMAL1, COPB2, IQCK, EPOR, TMEM50A, NAV2, SINHCAF, AMZ2, PPP1R13B,
GAS7, ALDOB, BLOC1S1, CD93, AKAP9, DPF2, BMP1, ADGRE3, FAM182B, CBLB, DIO3, CTNNA1, OGT, UBE2L6, ANAPC5, BBLN, IFT122, TSPAN4, PAPPA2, HNRNPDL, CHD3, FGFR3, PMAIP1, IDH3G, CANT1,
DHRS2, DNAJB1, ASTN1, PSMB4, FRS3, IGHM, FH

Gene list: CPC016 A549 24H-anisomycin-10.0
